Organism: Homo sapiens
Source: Enrichr library Proteomics Drug Atlas 2023
Set type: proteins whose abundance changes after treatment with a compound
Resource: https://www.nature.com/articles/s41587-022-01539-0

Up-regulated or higher (148):
- MID1IP1 (MID1 interacting protein 1)
- LYPLA2 (lysophospholipase 2)
- COPS4 (COP9 signalosome subunit 4)
- DUSP6 (dual specificity phosphatase 6)
- KCTD17 (potassium channel tetramerization domain containing 17)
- ECI1 (enoyl-CoA delta isomerase 1)
- CERS5 (ceramide synthase 5)
- RADX (RPA1 related single stranded DNA binding protein, X-linked)
- KLF13 (KLF transcription factor 13)
- B4GALT3 (beta-1,4-galactosyltransferase 3)
- IFITM3 (interferon induced transmembrane protein 3)
- SATB2 (SATB homeobox 2)
- ZNRD2 (zinc ribbon domain containing 2)
- CTSA (cathepsin A)
- RPE (ribulose-5-phosphate-3-epimerase)
- ZNF460 (zinc finger protein 460)
- IFI35 (interferon induced protein 35)
- CLPP (caseinolytic mitochondrial matrix peptidase proteolytic subunit)
- EPDR1 (ependymin related 1)
- SLC38A12 (solute carrier family 38 member 12)
- CNTLN (centlein)
- PEA15 (proliferation and apoptosis adaptor protein 15)
- GRK5 (G protein-coupled receptor kinase 5)
- UNC13D (unc-13 homolog D)
- COPE (coat protein complex I subunit epsilon)
- BID (BH3 interacting domain death agonist)
- PRMT2 (protein arginine methyltransferase 2)
- CAMK4 (calcium/calmodulin dependent protein kinase IV)
- MYL6 (myosin light chain 6)
- YAP1 (Yes1 associated transcriptional regulator)
- MDK (midkine)
- ZNF749 (zinc finger protein 749)
- CCNE2 (cyclin E2)
- ZNF646 (zinc finger protein 646)
- ERG28 (ergosterol biosynthesis 28 homolog)
- DOHH (deoxyhypusine hydroxylase)
- TMEM135 (transmembrane protein 135)
- PTPRD (protein tyrosine phosphatase receptor type D)
- MAN2B2 (mannosidase alpha class 2B member 2)
- POLR1D (RNA polymerase I and III subunit D)
- FBXO41 (F-box protein 41)
- SPIRE1 (spire type actin nucleation factor 1)
- PICK1 (protein interacting with PRKCA 1)
- COX10 (cytochrome c oxidase assembly factor heme A:farnesyltransferase COX10)
- CC2D2A (coiled-coil and C2 domain containing 2A)
- ATP6V0D1 (ATPase H+ transporting V0 subunit d1)
- SLC12A5 (solute carrier family 12 member 5)
- MUS81 (MUS81 structure-specific endonuclease subunit)
- PPT2 (palmitoyl-protein thioesterase 2)
- MAP3K2 (mitogen-activated protein kinase kinase kinase 2)
- ENTR1 (endosome associated trafficking regulator 1)
- TNNI3K (TNNI3 interacting kinase)
- RBX1 (ring-box 1)
- PLA2G6 (phospholipase A2 group VI)
- SIDT2 (SID1 transmembrane family member 2)
- ZNF691 (zinc finger protein 691)
- COMMD3 (COMM domain containing 3)
- ZBTB2 (zinc finger and BTB domain containing 2)
- PRDM2 (PR/SET domain 2)
- PIMREG (PICALM interacting mitotic regulator)
- SYNGAP1 (synaptic Ras GTPase activating protein 1)
- BLOC1S1 (biogenesis of lysosomal organelles complex 1 subunit 1)
- POLR2L (RNA polymerase II, I and III subunit L)
- FAM161A (FAM161 centrosomal protein A)
- MMAA (metabolism of cobalamin associated A)
- LYPLA1 (lysophospholipase 1)
- SLC41A2 (solute carrier family 41 member 2)
- TMUB1 (transmembrane and ubiquitin like domain containing 1)
- ITGB3BP (integrin subunit beta 3 binding protein)
- TCEAL4 (transcription elongation factor A like 4)
- PGRMC1 (progesterone receptor membrane component 1)
- BACH1 (BTB domain and CNC homolog 1)
- RBM15B (RNA binding motif protein 15B)
- CPEB2 (cytoplasmic polyadenylation element binding protein 2)
- KDM8 (lysine demethylase 8 (putative))
- GRAMD1A (GRAM domain containing 1A)
- ARHGEF37 (Rho guanine nucleotide exchange factor 37)
- CDC37L1 (cell division cycle 37 like 1, HSP90 cochaperone)
- ZNF483 (zinc finger protein 483)
- SH3BP5L (SH3 binding domain protein 5 like)
- NAA20 (N-alpha-acetyltransferase 20, NatB catalytic subunit)
- TM7SF3 (transmembrane 7 superfamily member 3)
- ARHGEF17 (Rho guanine nucleotide exchange factor 17)
- SLC35A3 (solute carrier family 35 member A3)
- PLPP2 (phospholipid phosphatase 2)
- CCDC82 (coiled-coil domain containing 82)
- PGLS (6-phosphogluconolactonase)
- MINDY2 (MINDY lysine 48 deubiquitinase 2)
- FAM133A (family with sequence similarity 133 member A)
- SETD5 (SET domain containing 5)
- COPZ1 (coat protein complex I subunit zeta 1)
- FBXL17 (F-box and leucine rich repeat protein 17)
- ATP8B1 (ATPase phospholipid transporting 8B1)
- SELENBP1 (selenium binding protein 1)
- RAD9A (RAD9 checkpoint clamp component A)
- DDTL (D-dopachrome tautomerase like)
- TIMM8A (translocase of inner mitochondrial membrane 8A)
- RARA (retinoic acid receptor alpha)
- GALNT6 (polypeptide N-acetylgalactosaminyltransferase 6)
- TRMT112 (tRNA methyltransferase activator subunit 11-2)
- CADM4 (cell adhesion molecule 4)
- ALKBH7 (alkB homolog 7, RNA demethylase)
- VPS37C (VPS37C subunit of ESCRT-I)
- RPGR (retinitis pigmentosa GTPase regulator)
- ZKSCAN2 (zinc finger with KRAB and SCAN domains 2)
- CYB5B (cytochrome b5 type B)
- SLC17A5 (solute carrier family 17 member 5)
- CUEDC1 (CUE domain containing 1)
- UFC1 (ubiquitin-fold modifier conjugating enzyme 1)
- SLC25A21 (solute carrier family 25 member 21)
- SH2B1 (SH2B adaptor protein 1)
- POLQ (DNA polymerase theta)
- ENO1 (enolase 1)
- DUSP5 (dual specificity phosphatase 5)
- MAP3K9 (mitogen-activated protein kinase kinase kinase 9)
- YDJC (YdjC chitooligosaccharide deacetylase homolog)
- BRK1 (BRICK1 subunit of SCAR/WAVE actin nucleating complex)
- ABHD17B (abhydrolase domain containing 17B, depalmitoylase)
- PDE8A (phosphodiesterase 8A)
- FTH1 (ferritin heavy chain 1)
- TATDN2 (TatD DNase domain containing 2)
- ARL13B (ARF like GTPase 13B)
- ATL1 (atlastin GTPase 1)
- TIMM23 (translocase of inner mitochondrial membrane 23)
- SCARB2 (scavenger receptor class B member 2)
- ZNF629 (zinc finger protein 629)
- ANAPC11 (anaphase promoting complex subunit 11)
- TSPAN6 (tetraspanin 6)
- ZNF511 (zinc finger protein 511)
- CCNT2 (cyclin T2)
- ANAPC10 (anaphase promoting complex subunit 10)
- KIF21B (kinesin family member 21B)
- CYB5A (cytochrome b5 type A)
- THAP1 (THAP domain containing 1)
- LIPH (lipase H)
- GM2A (ganglioside GM2 activator)
- FKBP7 (FKBP prolyl isomerase 7)
- ELOB (elongin B)
- BLOC1S2 (biogenesis of lysosomal organelles complex 1 subunit 2)
- MMACHC (metabolism of cobalamin associated C)
- ASNSD1 (asparagine synthetase domain containing 1)
- ABCD1 (ATP binding cassette subfamily D member 1)
- AZI2 (5-azacytidine induced 2)
- TIMM9 (translocase of inner mitochondrial membrane 9)
- ROGDI (rogdi atypical leucine zipper)
- DGAT1 (diacylglycerol O-acyltransferase 1)
- CD63 (CD63 molecule)
- MARCHF7 (membrane associated ring-CH-type finger 7)

Down-regulated or lower (145):
- ETNK2 (ethanolamine kinase 2)
- METTL25 (methyltransferase like 25)
- NFKBIL1 (NFKB inhibitor like 1)
- VMP1 (vacuole membrane protein 1)
- SLC25A28 (solute carrier family 25 member 28)
- ZNF7 (zinc finger protein 7)
- FAM13A (family with sequence similarity 13 member A)
- PTMS (parathymosin)
- METRN (meteorin, glial cell differentiation regulator)
- ACYP2 (acylphosphatase 2)
- LPIN1 (lipin 1)
- DTNA (dystrobrevin alpha)
- RBPJL (recombination signal binding protein for immunoglobulin kappa J region like)
- DNAH5 (dynein axonemal heavy chain 5)
- ABRAXAS1 (abraxas 1, BRCA1 A complex subunit)
- TEN1 (TEN1 subunit of CST complex)
- FGFBP1 (fibroblast growth factor binding protein 1)
- NAT14 (N-acetyltransferase 14 (putative))
- PRSS8 (serine protease 8)
- SOD1 (superoxide dismutase 1)
- VCF1 (VCP nuclear cofactor family member 1)
- HSPA1L (heat shock protein family A (Hsp70) member 1 like)
- CCDC85B (coiled-coil domain containing 85B)
- ANKRD13B (ankyrin repeat domain 13B)
- RIN3 (Ras and Rab interactor 3)
- SIMC1 (SUMO interacting motifs containing 1)
- ZRSR2 (zinc finger CCCH-type, RNA binding motif and serine/arginine rich 2)
- IFT81 (intraflagellar transport 81)
- SNX10 (sorting nexin 10)
- DIPK1A (divergent protein kinase domain 1A)
- ZBTB39 (zinc finger and BTB domain containing 39)
- SLC38A9 (solute carrier family 38 member 9)
- AMDHD1 (amidohydrolase domain containing 1)
- TMEM200A (transmembrane protein 200A)
- MDM2 (MDM2 proto-oncogene)
- UNC80 (unc-80 subunit of NALCN channel complex)
- BRD8 (bromodomain containing 8)
- SUPT3H (SPT3 homolog, SAGA and STAGA complex component)
- DNPH1 (2'-deoxynucleoside 5'-phosphate N-hydrolase 1)
- TSTD2 (thiosulfate sulfurtransferase like domain containing 2)
- ELL3 (elongation factor for RNA polymerase II 3)
- FAAH (fatty acid amide hydrolase)
- EEF1A1 (eukaryotic translation elongation factor 1 alpha 1)
- ARHGEF40 (Rho guanine nucleotide exchange factor 40)
- OPA3 (outer mitochondrial membrane lipid metabolism regulator OPA3)
- SIGIRR (single Ig and TIR domain containing)
- RASSF8 (Ras association domain family member 8)
- RERE (arginine-glutamic acid dipeptide repeats)
- AURKAIP1 (aurora kinase A interacting protein 1)
- DENND1A (DENN domain containing 1A)
- PLCD1 (phospholipase C delta 1)
- ZNF14 (zinc finger protein 14)
- PMS1 (PMS1 homolog 1, mismatch repair system component)
- DPP4 (dipeptidyl peptidase 4)
- UBE2A (ubiquitin conjugating enzyme E2 A)
- CAMK1D (calcium/calmodulin dependent protein kinase ID)
- ZNF267 (zinc finger protein 267)
- RPS27A (ribosomal protein S27a)
- RNASEL (ribonuclease L)
- ZNF280B (zinc finger protein 280B)
- FAM89A (family with sequence similarity 89 member A)
- TAF1L (TATA-box binding protein associated factor 1 like)
- TMT1A (thiol methyltransferase 1A)
- CBR3 (carbonyl reductase 3)
- EPHB3 (EPH receptor B3)
- DCAF4 (DDB1 and CUL4 associated factor 4)
- SAXO6 (stabilizer of axonemal microtubules 6)
- UBE2G2 (ubiquitin conjugating enzyme E2 G2)
- CENPH (centromere protein H)
- RMND5B (required for meiotic nuclear division 5 homolog B)
- TMEM147 (transmembrane protein 147)
- LIN7A (lin-7 cell polarity scaffold A)
- OTC (ornithine transcarbamylase)
- RHOB (ras homolog family member B)
- HECA (HECA ribonucleoprotein granule regulator)
- TMEM185B (transmembrane protein 185B)
- MPHOSPH9 (M-phase phosphoprotein 9)
- MAPDA (N6-Methyl-AMP deaminase)
- ABCD4 (ATP binding cassette subfamily D member 4)
- GATA6 (GATA binding protein 6)
- FKBP1A (FKBP prolyl isomerase 1A)
- ROR1 (ROR family WNT receptor 1)
- IGFBP3 (insulin like growth factor binding protein 3)
- PCSK5 (proprotein convertase subtilisin/kexin type 5)
- FAR2 (fatty acyl-CoA reductase 2)
- COL14A1 (collagen type XIV alpha 1 chain)
- BAIAP2 (BAR/IMD domain containing adaptor protein 2)
- CCDC127 (coiled-coil domain containing 127)
- ATP7A (ATPase copper transporting alpha)
- RCN2 (reticulocalbin 2)
- SUCO (SUN domain containing ossification factor)
- PLXNA1 (plexin A1)
- GPR108 (G protein-coupled receptor 108)
- SPRYD3 (SPRY domain containing 3)
- CRYM (crystallin mu)
- FAM199X (family with sequence similarity 199, X-linked)
- GNPTG (N-acetylglucosamine-1-phosphate transferase subunit gamma)
- PRG4 (proteoglycan 4)
- RGL3 (ral guanine nucleotide dissociation stimulator like 3)
- RUNX3 (RUNX family transcription factor 3)
- DOLPP1 (dolichyldiphosphatase 1)
- KDM6A (lysine demethylase 6A)
- MYO3A (myosin IIIA)
- DUSP14 (dual specificity phosphatase 14)
- PLEC (plectin)
- NTSR1 (neurotensin receptor 1)
- FBRSL1 (fibrosin like 1)
- SSH2 (slingshot protein phosphatase 2)
- SNX15 (sorting nexin 15)
- LGALSL (galectin like)
- LUC7L2 (LUC7 like 2, pre-mRNA splicing factor)
- PFKFB1 (6-phosphofructo-2-kinase/fructose-2,6-biphosphatase 1)
- ELK1 (ETS transcription factor ELK1)
- USP48 (ubiquitin specific peptidase 48)
- LRRC7 (leucine rich repeat containing 7)
- ADARB1 (adenosine deaminase RNA specific B1)
- CYP4F22 (cytochrome P450 family 4 subfamily F member 22)
- DIABLO (diablo IAP-binding mitochondrial protein)
- CCNE1 (cyclin E1)
- TCF7 (transcription factor 7)
- ABCA13 (ATP binding cassette subfamily A member 13)
- SUPT4H1 (SPT4 homolog, DSIF elongation factor subunit)
- NUDT18 (nudix hydrolase 18)
- TTLL4 (tubulin tyrosine ligase like 4)
- PACC1 (proton activated chloride channel 1)
- SC5D (sterol-C5-desaturase)
- PACS2 (phosphofurin acidic cluster sorting protein 2)
- UPF3A (UPF3A regulator of nonsense mediated mRNA decay)
- TBC1D17 (TBC1 domain family member 17)
- SETD6 (SET domain containing 6, protein lysine methyltransferase)
- CPN1 (carboxypeptidase N subunit 1)
- RMI2 (RecQ mediated genome instability 2)
- MRPL18 (mitochondrial ribosomal protein L18)
- ALPK3 (alpha kinase 3)
- TBC1D30 (TBC1 domain family member 30)
- TSSC4 (tumor suppressing subtransferable candidate 4)
- TRIM13 (tripartite motif containing 13)
- STK36 (serine/threonine kinase 36)
- TJP1 (tight junction protein 1)
- CEP120 (centrosomal protein 120)
- CRTC3 (CREB regulated transcription coactivator 3)
- USP46 (ubiquitin specific peptidase 46)
- AMN1 (antagonist of mitotic exit network 1 homolog)
- ATXN1L (ataxin 1 like)
- MLST8 (MTOR associated protein MLST8)

Set: Aliskiren
